BRD-K97534490_-666_MCF7_24.0_h_10.0_um
Homo sapiens, Harmonizome dataset LINCS L1000 CMAP Signatures of Differentially Expressed Genes for Small Molecules

Set type: small molecule perturbation
Association: gene-small molecule associations by differential expression of gene following small molecule perturbation
Measurement: gene expression by L1000 assay

Increased expression (65):
1060P11.3 ACSL3 ACTG2 ADAM28 AMIGO2 AZGP1 CAV1 CDC42EP3 CLC COL18A1 COTL1 CPA3 CSRP1 CTSZ CXCL8 DDAH1 DDIT4 DKK1 DKK3 DPYSL3 DUSP4 ELANE EPAS1 EREG F2RL1
FLNA FOXF2 FST G0S2 HERPUD1 HOMER3 HOXB2 HOXB6 IFRD1 IGHM ITGA4 JUN KLF6 KRT23 LCN2 MEIS2 MICAL2 MS4A3 MVP NDRG1 PDGFC PEG10 PHLDA1 PLIN2 PRTN3
RAP1GAP SLC7A11 TAGLN TFAP2A TGFA TMEM158 TMSB15A TPM1 TPM2 TPSAB1 TPSB2 TRIB3 VEGFA XIST ZIC1

Decreased expression (91):
ABCF3, ADAMTS1, ADCY1, ADI1, ALDH9A1, APOD, ARL6IP1, ATF1, ATF5, ATP1B1, B3GNT1, BACE2, C3, CA12, CDC25A, CDCA4, CDK1, CDK4, CLU, CNPY2, CTNND1, CTSH, CTSK, CXCL12, CYP1B1,
DERA, DLD, DNAJC12, EAPP, EGR3, ESR1, FEN1, FOSB, G3BP1, GABRP, GATA3, GCH1, GINS1, GSPT2, HACD2, HDGFL3, HOXC6, HSPA14, IGF1, IMP3, ITM2A, KRT14, MAGED1, MELK, MREG,
NBN, NEBL, NEFL, NPY1R, NRIP1, NTRK2, PBK, PCDH9, PCLAF, PCNA, PDGFRL, PIK3R1, POLE2, PPIF, PRDX1, PROM1, PUF60, RARRES1, RETREG1, RRAS2, RSL1D1, SELENOT, SEMA5A, SERPINB9, SLC19A2,
SPARC, TFRC, TMEM243, TMT1A, TNFSF10, TOP2A, TOR1AIP1, TRAM1, TSPYL5, UBE2A, UBE2C, UBE3C, UBR7, XBP1, XPO7, ZNF185
